Organism: Homo sapiens
Source: Enrichr library L1000 Kinase and GPCR Perturbations
Set type: genes differentially expressed after knockdown, knockout, mutation or overexpression of the named gene
Resource: https://clue.io/

Up-regulated or higher (300):
AAK1, AARSD1, ADAM12, ADAM20, ALG8, ANKRD17, ANP32B, AP1G1, ARHGAP24, ARRB1, ART1, ASB7, ASIC3, ATP13A1, ATXN3L, BAIAP2L2, BAMBI, BBOX1, BFSP1, BTN1A1, BTN2A2, BTN3A2, C2CD2L, C3orf36, C3orf52,
C5AR2, C9ORF38, CAB39L, CALU, CAMK2B, CANT1, CCDC70, CCDC87, CCNL1, CCT8L2, CCZ1B, CD180, CDK2AP2, CEBPG, CEP152, CHAT, CHD5, CIITA, CLCN5, CLDN11, CNGB3, COL19A1, COQ3, COQ7, COX10,
COX6A2, CPNE6, CRH, CWC25, CYP2A7, CYRIB, DAAM2, DAB2, DDR1-DT, DDX3X, DDX43, DDX49, DLGAP2, DLX6, DNAI2, DNAJB12, DOK2, DPH5, DRC9, DVL2, EDIL3, EDRF1, EID1, EIF5A2, ERICH1,
ETV7, EWSR1, FAM106A, FAM120C, FBXL18, FBXO24, FLJ21369, FLOT2, FMO5, FRS3, GABBR2, GAD1, GAGE1, GALK2, GATA4, GATC, GIPR, GLA, GLUD2, GNAO1, GNL3LP1, GOLGA8A, GPR137B, GPR52, GRIK3,
GRM7, GRPR, GSTO1, GVINP1, H1-10, H2BC10, H3-4, HERC2P3, HFE, HLA-DMA, HLA-DPA1, HLA-DRB4, HLA-DRB6, HNF1A, HRC, HS3ST3B1, HSF2BP, HTR1E, IFNA10, IFNA16, IFNA2, IL12B, IL21, IL24, IL5,
ITGB1BP2, KCNA4, KCNJ14, KCNK13, KIAA1549L, KLHL18, KLHL22, KLKB1, KRT35, LAMA1, LINC01963, LIPC, LLPH, LMTK2, LOC100130331, LOC100134713, LOC100294145, LOC100507164, LOC730227, LONRF3, LRRC37BP1, LYPLA1, MALT1, MAMLD1, MASP2,
MBL1P, MCF2, MEGF8, MET, MFAP3L, MFSD12, MKRN2, MLH3, MMP12, MRPS18B, MUC5B, MUC7, MYH6, N4BP2L2-IT2, NCSTN, NFASC, NFIL3, NISCH, NOL10, NPHS2, NPR3, NPY5R, NPY6RP, NR1D2, NR2C2,
NRDE2, NRP1, NRP2, NUDC, OCM2, OR1A1, OSBPL10, OSBPL7, OSMR, OTUD7B, PAPOLB, PAX8, PCID2, PDE12, PDZK1, PFKFB4, PHAF1, PHF14, PIGZ, PITX2, PLA2G10, PLA2G6, PLS1, PON1, PPARA,
PPIB, PPP2R1A, PPP4R4, PRDM10, PREX2, PRKN, PRND, PSG11, PTCD3, PTCH1, RABEPK, RAPGEF2, RAPSN, RARB, RASAL2, RBM10, RBM5, RBMS2, RBP3, RDX, RGS7, RGSL1, RHBG, RNGTT, RPL35A,
RPL7, RRAGD, RRP8, RTL8C, RXRG, SASH1, SCN2B, SDC1, SEC24D, SERPINB8, SETD4, SH3TC2, SLC13A1, SLC17A1, SLC22A6, SLC25A30, SLC35A3, SLC4A4, SLC5A4, SLC5A5, SLC5A7, SLC6A6, SLC7A1, SLC7A4, SLCO1A2,
SLIT1, SNRPB2, SOCS6, SOX1, SOX4, SP140, SPPL2B, SRD5A2, SSX7, STAM2, SUGP1, TAS2R7, TBC1D19, TCF20, TCF25, TESPA1, TEX41, TJP1, TMEM131, TNNI3K, TNNT3, TNPO2, TRABD, TRIM48, TRMT2A,
TRMT9B, TSEN2, TSPAN1, TTC21B, TTPA, URB1, VDAC3, VGLL4, VPS53, WDR45B, WWC1, XPNPEP3, YIPF1, YTHDC1, ZBTB1, ZBTB18, ZMAT5, ZMYM2, ZNF202, ZNF23, ZNF280B, ZNF287, ZNF335, ZNF764, ZNF862

Down-regulated or lower (300):
A4GNT, ABCA4, ACR, ADGRD2, ADH7, ADIPOR2, AGFG1, AHDC1, AKAP13, AKAP4, AKR7A3, ALOX12, AMBP, AMMECR1, ANKRD49, ANP32A-IT1, AOC4P, ARAP1, ARMC8, ARPIN, ASAP3, ASPM, ATF6B, ATP2A2, ATP2C2,
ATP4B, ATP6V0A2, BEGAIN, C1orf35, CACNB3, CALD1, CBLC, CCNL2, CCR5, CCSER2, CD4, CDC25A, CDC27, CDC42BPA, CEP135, CEP164, CEP290, CERS2, CHD4, CHP2, CLASP1, CLCN1, CLDN14, CLDN6, CLIP3,
CNIH4, CNOT1, CRABP1, CSNK1A1, CTAG2, CTAGE1, CTRL, CTSF, CYB5R3, CYP2A13, CYP2B6, CYTH1, DCHS1, DDC, DGKA, DLX4, DNAAF5, DNAJB6, DNM1, DNM2, DPY19L4, DRD4, DSC2, DUSP26, E2F3,
EBI3, EFEMP2, EFNB1, EMILIN1, EPB41L4B, ESPL1, EVPL, EXD3, FABP4, FAM3A, FBP1, FBXW2, FCGRT, FHOD1, FIP1L1, FKBP4, FMO6P, FNDC8, FOXJ1, FURIN, FUT3, FZR1, GAB1, GABARAPL3, GABPB1-IT1,
GABRB3, GCGR, GDF10, GFOD3P, GMCL1, GNA12, GPD1, GPR157, GPR161, GRIP2, H2AC14, H2BC13, H3C11, HAUS3, HAX1, HDAC4, HINFP, HIPK3, HTR6, IFT140, IL18R1, INTS7, IRX4, ITGAL, ITPR2,
ITSN2, JCHAIN, KATNBL1, KDM4A, KDM8, KHNYN, KIF5C, KIFAP3, KLF5, KLK7, KREMEN2, KRT37, KRTAP5-9, LDB1, LILRB3, LOC100272228, LOC100507630, LOC399491, LPAR6, LRRC1, LTC4S, LYL1, LYPLA2P1, MAP1A, MAP3K6,
MAP4K2, MARCHF2, MBOAT7, MED13L, MGAT5, MGMT, MINDY2, MKS1, MMP24, MMP28, MOSPD3, MPIG6B, MPO, MRC2, MRE11, MRM1, MRPL35, MSH2, MVD, MVK, MYO9A, NAA80, NBEA, NDE1, NDUFA10,
NECAP2, NFKB2, NIPBL, NPAT, NSDHL, NSG2, NTHL1, NUBP2, NXPH4, OPLAH, OR1D2, ORC2, OTULINL, PAH, PALB2, PATJ, PCDH1, PCGF1, PCYT1B, PDGFB, PGK2, PHF20L1, PHKA2, PHTF1, PHTF2,
PIAS1, PIERCE1, PIK3C3, PIKFYVE, PKDREJ, PLA2G4A, PLEKHG3, PLSCR2, PMM2, PMS1, PNMA2, POLL, POMT1, POU3F1, PPM1B, PRDM2, PRKACG, PROZ, PRPS1L1, PSMB2, PXDN, RAB33A, RAB40B, RABL3, RBPJL,
RECQL, RECQL4, RENBP, RFC2, RFPL3, RFX7, RGCC, RGS5, RIMS3, RMI1, RMND5B, RND2, RNF2, RNLS, ROS1, RPS14, RRM2, RXRA, SART3, SDK2, SEC24B, SEMA4G, SEMA6C, SHB, SLC29A2,
SLC35E2B, SLC38A12, SLC38A7, SMPDL3B, SNCG, SPAST, SSTR3, STRN3, STX2, SUOX, SUZ12, SYCP2, SYT1, SYT13, TCF3, TDRD3, TES, TESMIN, TEX11, TMPRSS11D, TONSL, TP53TG1, TRH, TRIM17, TRMT2B,
TRPV5, UBE2B, UBE2D2, UBE2G1, UBQLN3, UMPS, USP46, VAMP5, WBP4, WDR44, WDR45, WNT2B, WNT8B, YY1AP1, ZBTB14, ZC3H12A, ZFAND3, ZFTA, ZKSCAN1, ZMYM6, ZNF467, ZNF557, ZNF654, ZPBP, ZSWIM8

Gene list: NPSR1 knockdown 96h A375
